Organism: Homo sapiens
Source: DSigDB
Evidence: expression signature from Connectivity Map microarrays

Down in HL60 cells (23):
PLIN2 CCL4 EGR2 ADAM17 PHLDA1 EGR1 RGS2 DUSP5 CCL3 PTGER4 CXCL8 TBC1D30 SLC6A8 NEDD9 PTGS2 HCAR3 RGS13 CCL3L3 PLOD2 CCL3L1 CYP1B1 RGS1 ADM

Up in HL60 cells (2):
PDE4B RPL27A

Up in MCF7 cells (6):
- MAFF (MAF bZIP transcription factor F)
- CHAC1 (ChaC glutathione specific gamma-glutamylcyclotransferase 1)
- DDIT4 (DNA damage inducible transcript 4)
- ATF3 (activating transcription factor 3)
- PMAIP1 (phorbol-12-myristate-13-acetate-induced protein 1)
- SLC7A11 (solute carrier family 7 member 11)

Down in PC3 cells (5):
- CCN1 (cellular communication network factor 1)
- CYP1B1 (cytochrome P450 family 1 subfamily B member 1)
- IL1B (interleukin 1 beta)
- PLAU (plasminogen activator, urokinase)
- TMEM156 (transmembrane protein 156)

Up in PC3 cells (8):
AKAP12 ANGPTL4 CD55 DUSP1 KCNJ2 LYPD3 NNMT STC1

Compound: tracazolate
